# CPC006 SNGM 6H-bml-259-80.0

Organism: Homo sapiens
Source: Enrichr library LINCS L1000 Chem Pert
Set type: genes differentially expressed after treatment with a drug or compound
Resource: https://clue.io/

Up-regulated or higher (103):
MAPKAPK2, COQ8A, IGF2BP2, DTNA, PMP22, PNLIPRP2, TANC2, ITGB5, RBCK1, IDH3A, ABCC5, DPF2, BAZ2A, LMX1B, HUNK, NPBWR2, KARS1, JMJD7, DNMT1, RAB11B, ASB4, PPFIBP2, PIGH, POU3F2, APOA1,
NR2F6, ITGB3, EPS8, ASMTL, NR2E3, RARB, NPM1, ERBIN, SFRP1, HAVCR1, GLUL, FAM234B, ITGB1BP1, DIMT1, RBPMS, JUN, CTSE, POLR2I, EXT1, P2RY13, GBE1, NCR1, PVALB, ATP6V0E1, NR4A2,
CEPT1, ARID4B, DRG2, IGF1R, PRDM4, ITGA8, PVR, XK, ABR, TBC1D1, AKAP13, LCN2, NUP210, PPIA, PTN, DOCK6, PMPCA, AHCYL2, NRXN2, ALMS1, COL4A3, PTMA, CGGBP1, INTS9, LRBA,
RETSAT, IPO9, OAT, NRP2, CTNNAL1, AGER, STK38, CNOT7, ADRA1A, ITGB4, PATJ, COPS7B, IL16, ZNF195, MPP3, PNP, SYT11, CTTN, CEBPZ, P2RY2, ST3GAL6, MOG, PRR14, KLF9, P2RY14,
ATP1B2, CDC42EP4, DEFB1

Down-regulated or lower (60):
ACTB, ADAM20, ADM, ADSS2, AKT3, ALDH4A1, ANKRD36BP2, ARHGAP35, ARID1A, ATP6V0E1, ATP6V1D, ATXN7L1, BAHD1, BAIAP3, BCAT2, BLZF1, C10orf95, CCT8L2, CD84, COASY, COPE, CPEB3, CRB1, DAXX, DICER1,
DRD1, DSP, DUSP3, EFCAB11, EPAS1, ESRRA, FGA, GABRA4, GP2, GPRASP3, GRAMD1C, IGFBP1, IGFBP2, LINC00574, LRP3, LSM14A, MAGEB2, MEAK7, MYL9, MYO10, NALF2, NFIB, NTRK2, PLSCR4, PPIG,
PPP1R17, RASA1, SLC25A16, SPP1, TMEM230, ZNF783, ZNF79, ZNHIT2, ZNHIT3, ZNHIT6
